Set: LJP006 BT20 3H-gefitinib-3.33
Species: Homo sapiens
Database: Enrichr library LINCS L1000 Chem Pert
Set type: genes differentially expressed after treatment with a drug or compound
Resource: https://clue.io/

Up-regulated or higher (9):
AKR1C1, AKR1C2, CXCR4, HAL, HPGD, LITAF, LTBP1, RPS4Y1, SELENOP

Down-regulated or lower (37):
ADAMTS1, APOD, CALD1, CASP10, CHGB, DUSP10, EFEMP1, EGR1, FGFR2, FOSL1, GAGE3, GATA3, GNAQ, GRIA2, HBEGF, HOXA10, IER3, IGL, ITGA6, MAFF, MEF2C, MT1E, MT1HL1, MT1X, MT2A,
MX1, NCAM1, NEFL, NT5E, NTRK2, OLFM4, PDLIM5, PROM1, RHOB, SNAP25, SOX9, TACSTD2
